Organism: Mus musculus
Source: Enrichr library HDSigDB Mouse 2021
Set type: gene signatures collected for Huntington's disease research
Resource: https://www.hdinhd.org/

Genes (40):
Krt33a Megf10 Krt35 Mtmr10 Lcp1 Samhd1 Pml Mcat Acvr1b Rnps1 Pigb Gpam Vps35 Map3k6 Reln Slc25a5 Lamc3 Spcs2 Alcam Zdhhc8 Als2 Pllp Igbp1 Rbbp7 Rasa3
Brwd1 Cdh15 Trpc4ap Pafah1b2 Bcar1 Fam32a Arhgdib Rfc3 Chd4 Map3k12 Cdyl2 Map3k15 Clcn4 Xpo7 Sltm

Gene set: Down-regulated Insoluble Proteins In Hippocampus Of 12 Wk R6/2 Mice PXD004973
